Organism: Homo sapiens
Source: CM4AI KOLF21J CRISPRi Gene Perturbation Atlas, Harmonizome

Up-regulated genes (360):
ARHGEF28, H2AC16, GON7, MYT1L, GRAP2, TMEM215, RBPJL, PSD2, PABPC1L2B, TLR3, SOX10, CIROZ, ZNF658, RHOXF1, H4C16, GGACT, CERS3, CNKSR1, KCND1, LINGO2, GSTT2B, SLC24A5, B3GNT4, ITGA4, OXT,
CACNA2D4, TLDC2, DOK2, PCDHB13, ADORA2A, MIEF2, ZNF443, ATP6V1C2, IFI27, OPTC, ESPNL, LRRC75B, FCHSD1, EFCAB12, ATG4A, OR2A5, FAF1, NTNG2, CFAP100, KCNV2, SOX8, OR56B1, PDGFRL, AFG1L, PACRG,
GRIN3B, SRPK1, MTMR11, QSER1, PCNA, SCGB3A1, ST6GAL1, ARHGAP20, CYP46A1, NCF2, H2BC18, MARCHF10, NECAB3, AMBP, LTF, KAT5, REM2, EFCAB9, C7orf78, EEF1A2, WDR87, ATG16L2, PDE6A, ANPEP, TYMP,
SEMA6A, LY6G5B, ATG9B, SERTAD4, SLCO1A2, OR2AG2, ASB12, ADAP1, COL7A1, SNX11, KCNG2, PHRF1, SPMIP11, KLRF1, CRYGB, AZU1, ZNF704, PTGDR, SCML1, XAF1, TIGD3, CYB561D1, SERP2, RRM2, SDR42E2,
SGSH, SPDEF, HSD3B7, CRYGS, MARCOL, S1PR3, HTATIP2, PDE4C, IL22RA1, ANXA3, SSPN, PIK3C2G, RSPO2, ABCF3, TRMO, KCNK7, BLOC1S3, MAPK12, ADGRF3, EFEMP2, RHOV, SAMD10, RDH16, CDK9, CYP2C19,
CD163L1, HHAT, AKR1D1, CPLX2, IL6ST, CCK, PAX5, DRD3, PCDH9, RERG, SYT3, ALOX15, MYH3, CSRNP1, PLAT, SH2D4B, BBS10, MOGAT1, ZNF483, H4C2, PCYOX1L, MITF, TM4SF18, PLCL1, RUMY3,
ADAM33, GPS2, NHLH1, RNF113B, SLC15A1, ZNF835, ALDH1L1, GAS2L1, DCST1, FZD1, CHD6, POLR2C, SPATA20, CASQ1, ZNF548, HHIP, RARB, UBE2D2, INSC, IRAK3, HDAC3, SNX6, AGMO, PPP1R15B, AOC1,
PPP1R16B, CCDC159, SPDYE2, GOLGA6L10, LRRC8E, FAM124A, SERPINE1, FAM168B, PROK2, RTL9, RNF112, TNFRSF1B, RORC, GHR, C22orf23, DDIT3, DLG2, MSR1, NECAB2, KCNE5, RWDD2A, CFAP57, H1-1, ARSJ, HBG1,
WARS2, ECM1, OPRK1, PROX1, CD72, GNB1, LYSMD1, TBC1D16, ALPK1, SERPINI2, LAMA3, TNNT2, FA2H, PCSK4, LYG1, PIRT, COLEC11, DPYD, PZP, GAS1, ITFG1, TRPS1, RAB3GAP1, FOXP3, LOC124904542,
VSIG10L, RASIP1, ANO7, GIPR, TRIM58, IFT70B, EFEMP1, SEC31B, STAB2, FAM131B, OCA2, GCC1, PCSK1N, TMEM62, BTC, GPHN, IL15RA, DCLRE1B, NRN1, CHRNA9, MCHR1, STX11, FGD3, NR3C2, KDM5B,
GALP, LGR6, EPX, SLC6A4, ZNF619, ZNF563, PLCB1, TOR4A, PNPLA5, FBXO22, ICAM5, SLC45A3, PAM16, TSPYL6, FBXO48, PRLR, PDE1A, ADAM32, NLRC4, C10orf143, CSGALNACT1, KCNC1, CAPN6, EIF3C, KCNQ1,
GRHL3, NUP62, ACRV1, CDK15, TMEM238L, ANKLE1, GPR82, HHEX, ACSM3, UBALD2, SPATA16, CXCL13, KY, ZNF600, PCSK2, TIE1, TDRD9, GPRASP1, ELAVL4, FAM133A, TEP1, OXTR, RNF103, PPP1R3D, DNAH3,
METTL5, OCM, ALAS1, TRIM77, STRA6, DCX, C3, ACTR3C, CHRNE, VWA5B1, TMEFF2, PGF, ZNF215, MYLK3, PLAC8, GAB3, DNAI2, NLRP6, CC2D2B, LRRC19, INTS7, ZNF461, PNMT, CYGB, CSPG4,
MS4A3, ATP23, MMP21, AGER, FRY, FUS, ANKRD65, TTYH2, SLC25A10, LURAP1L, ACOX3, MPZL2, TNPO2, ESR1, JAM2, GFRA2, ARMC5, TMT1B, SLC5A5, KCNK10, ALDH1A1, SLC25A48, ANKRD36C, DACT3, LMNTD2,
FGF4, PITPNM1, MAVS, PIK3R5, PLCD4, OR56A3, MAP7D2, KLK8, AP4B1, LGALS8

Silenced gene: TEDC2
